Gene set: 24hr phenylanthranilic acid
Species: Rattus norvegicus
Database: Enrichr library TG GATES 2020
Set type: genes differentially expressed in rat or human cells and tissues after a compound
Resource: https://toxico.nibiohn.go.jp/english/

Genes (1443):
Aadac, Aadat, Aagab, Aak1, Aarsd1, Aass, Abat, Abca8a, Abcb11, Abcc2, Abcc4, Abcc6, Abcc8, Abcc9, Abcd1, Abcg8, Abhd1, Abhd14b, Abhd15, Abhd8, Abi2, Ablim1, Ablim3, Abracl, Acaa2,
Acaca, Acat2, Acbd4, Acbd6, Acd, Acer2, Acly, Acmsd, Acot1, Acot2, Acot3, Acot4, Acot7, Acot9, Actr6, Acyp1, Acyp2, Adamts10, Adamts7, Adamts9, Adar, Adh1c, Adhfe1, Adprm, Adss1,
Afp, Agxt, Ahnak, Ahsa1, Aifm2, Aig1, Aimp1, Aimp2, Akap5, Akip1, Akirin1, Akr1c1, Akr1c3, Akr7a3, Aktip, Aldh1a1, Aldh1b1, Aldh1l2, Aldh4a1, Aldh5a1, Alg1, Alg10, Alg8, Alox5ap, Alyref,
Amacr, AMD2, Amn1, Amz2, Anapc10, Anapc2, Angel2, Angptl4, Ankrd24, Ankrd33b, Ano7, Anxa7, Aopep, Ap1s3, Apbb3, Apex1, Apmap, Apoa4, Apol9a, Appl1, Arfgap3, Arhgap11a, Arhgap23, Arhgef19, Arhgef28,
Arhgef3, Arhgef37, Arhgef40, Arl6ip4, Armcx3, Arpc1b, Arpin, Arpp19, Asap2, Asb13, Asf1a, Asf1b, Asgr2, Asl, Asns, Aspg, Atad2, Tat, Atf3, Atf4, Atg4d, Atosa, Atp13a5, Atp1b1, Atp2a2,
Atp2b2, Atp5if1, Atp6v1d, Atp6v1f, Atp6v1g1, Atrx, Aup1, Aurka, Aurkb, Aven, Avpi1, Avpr1a, Awat1, Axin2, Azin2, Babam1, Bad, Bbox1, Bbs5, Bcl3, Bcl6, Bcl6b, Bcl7c, Bdh1, Bex3,
Bfar, Bhlhe40, Birc2, Birc5, Bkgd, Bloc1s2, Bmf, Bmp2k, Bnip3, Brix1, Btbd1, Btg3, Bub1, Bud23, C11h21orf91, C12h12orf43, C18h18orf54, C19h19orf53, C1h19orf33, C2h4orf46, C5h1orf122, C8h11orf52, Ca14, Ca3, Ca5a,
Cab39l, Cabcoco1, Cacna1f, Cacybp, Cant1, Cars2, Cav2, Cbll1, Cbx5, Ccdc117, Ccdc159, Ccdc28a, Ccdc28b, Ccdc34, Ccdc77, Ccdc91, Ccdc93, Ccdc97, Ccl21, Ccl26, Ccna2, Ccnb1, Ccnb2, Ccnd3, Ccne1,
Ccne2, Ccnf, Ccng1, Ccnyl1, Cct2, Cct3, Cct5, Cct6a, Cct7, Cct8, Cd320, Cd5l, Cdadc1, Cdc20, Cdc23, Cdc45, Cdca3, Cdca5l1, Cdca8, Cdh17, Cdk10, Cdk14, Cdk2, Cdk20, Cdk2ap1,
Cdk2ap2, Cdkn2c, Cdkn2d, Cdkn3, Cdo1, Cdt1, Ceacam1, Cebpd, Cenpe, Cenpf, Cenpk, Cenpn, Cenpq, Cenpu, Cenpw, Cep152, Cep57, Cep57l1, Cep70, Cep76, Cfap410, Cflar, Chaf1a, Chchd5, Chchd6,
Chd7, Chd9, Chek1, Chek2, Chmp1b, Chmp4c, Chordc1, Chpf, Chpt1, Chtf18, Ciao2b, Cibar1, Cidea, Cimap1b, Cinp, Cisd2, Cish, Cited2, Cklf, Cks2, Clcc1, Clcn5, Cldn25, Clec2d2l2, Cln5,
Cln6, Colq, Cltb, Cmc2, Cmpk2, Cmss1, Cmya5, Cnih4, Cnot9, Cnpy4, Coa5, Col18a1, Col1a1, Col1a2, Col3a1, Col5a1, Col5a2, Col6a1, Col6a3, Col8a1, Comtd1, Coq10a, Coq8a, Coro2a, Cox19,
Cpt2, Crat, Creb3, Creb3l3, Creg1, Crem, Crybg2, Cryl1, Csad, Csnk2a2, Csrp2, Cstf2, Cstpp1, Ctdspl2, Cth, Ctps1, Cxcl1, Cxcl10, Cxcl12, Cxcl13, Cyb561, Cyb5r3, Cyfip2, Cyp17a1, Cyp2d4,
Cyp2f4, Cyp2j4, Cyp2t1, Cyp3a18, Cyp3a2, Cyp3a9, Cyp4a1, Cyp4a3, Cyp4f1, Cyp51, Cyp7a1, Cyp8b1, Dab2, Dact2, Dbr1, Dcn, Dctpp1, Ddc, Ddi2, Ddias, Ddx18, Ddx28, Ddx56, Decr1, Dedd2,
Depdc1, Depdc1b, Dhrs13, Dhrs7, Dhrs7b, Dhtkd1, Diaph3, Dimt1, Dio1, Dipk2a, Disp1, Dlgap1, Dlgap5, Dmgdh, Dmtn, Dnajb1, Dnajc18, Dnajc9, Dnase2b, Dnph1, Dock5, Donson, Dpcd, Dph3, Dpm1,
Dpy30, Dsc2, Dscc1, DSG1A, Dsn1, Dstl1, Dtd1, Dtl, Dtwd2, Dtymk, Dusp14, Dusp5, Dusp6, Dut, DYNLT1A, Dynlt2b, E2f1, E2f5, E2f8, Ebag9, Ech1, Eci1, Ect2, Edem1, Eef1akmt1,
Eef1akmt2, Eef1d, Eef2k, Eeig2, Efna1, Ehd3, Lbp, Ehhadh, Eif1ax, Eif2a, Eif2s1, Eif3g, Eif3i, Eif3k, Eif4ebp1, Elapor1, Elf2, Elovl5, Eme2, Emg1, Eml4, Enc1, Enpp1, Enpp2, Ensa, Eny2,
Epb41l5, Eppk1, Ercc8, Esco2, Etfbkmt, Ethe1, Etnk2, Ets2, Exo5, Exog, Exosc1, Exosc4, Exosc8, Extl1, Ezh2, F5, F8, Fabp2, Fabp5, Fads3, Fam110c, Fam120c, Fam135a, Fam13c, Fam174a,
Fam174c, Fam180a, Fam216a, Fam3c, Fam72a, Fancb, Fasn, Fastk, Fbln5, Fbn1, Fbxl5, Fbxo21, Fgf1, Fgf21, Fggy, Fhit, Fkbp3, Flot1, Fmo1, Fmo4, Fn3k, Fnip2, Fntb, Foxh1, Foxk2,
Foxm1, Foxn3, Foxp1, Fstl1, Fundc2, Fxr1, G6pc2, Gadd45a, Gadd45b, Gadl1, Galc, Gas2, Gas2l3, Gba1, Gckr, Gclc, Gclm, Gde1, Gdf11, Gfra3, Gins1, Gins4, Glcci1, Gldc, Glrx2,
Glrx3, Gls2, Glyctk, GM50478, GM9833, Gmfb, Gmnn, Gna14, Gnmt, Golt1b, Gosr1, Got1, Gpatch11, Gpatch4, Gpr108, Gpr137b, Gpr180, Gprasp2, Gpsm2, Gpt, Gpt2, Gpx2, Gramd2b, Grem2, Gria3,
Gstcd, Gsta3, Gstm7, Gstp3, Gtf2f1, Gtf2h1, Gucy1a1, Gucy1b2, Gulo, Gyg1, H2ax, H2az1, Hacl1, Hadhb, Hamp, Hao2, Haus4, Haus7, Hcfc2, Hdc, Hdgf, Hdip1, Heatr4, Hectd2, Herc1,
Herc6, Hes6, Hexim1, Hikeshi, Hirip3, Hlcs, Hltf, Hmcn1, Hmgcs1, Hmgn2, Hmgn3, Hmmr, Hnrnpu, Homer1, Hopx, Hpf1, Hrk, Hs2st1, Hscb, Hsd11b2, Hsd17b2, Hsd17b6, Hsdl2, Hsp90ab1, Hspa14,
Hspb1, Hspb8, Hspbap1, Hspbp1, Hsph1, Htatip2, Hycc2, Iars1, Ica1, Id1, Id4, Idi1, Ier3, Ier5, Ifi35, Ifit1, Ifit2, Ifitm3, Ifnar1, Ifrd2, Ift25, Ift46, Ift57, Igfals, Igfbp1,
Igsf10, Igtp, Ikbip, Ikzf5, Il1r1, Il7, Ildr2, Impdh2, Ing2, Inhba, Inhbb, Inmt, Ino80b, Ino80c, Inpp1, Ints2, Ipo13, Iqcb1, Iqcc, Iqgap3, Irak3, Irf1, Irf2bp2, Irf7, Irf9,
IRGM1, Isg15, Islr, Isyna1, Itgb1bp1, Ivd, Iyd, Jagn1, Jak3, Josd2, Jpt1, Jun, Junb, Kcnj8, Kdsr, Khk, Kif11, Kif18b, Kif20a, Kif20b, Kif22, Kif23, Kifc1, Kifc3, Klc1,
Klhdc7a, Klrg1, Kmt5a, Knstrn, Kntc1, Krt18, Krt87, Kti12, Kynu, Lancl1, Lcmt1, Cdk1, Lgals3bp, Lgsn, Lhpp, Lig3, Lima1, Lims2, Lin52, Lin9, Lmbr1, Lmna, Lmnb1, Lmnb2, Lnpk,
Lnx1, LOC100909491, LOC100909928, LOC100911030, LOC100912167, LOC102546432, LOC102546572, LOC102547700, LOC102550246, LOC102550606, LOC102552343, LOC102554026, LOC102555400, LOC102557498, LOC134484068, LOC501038, Lox, Loxl1, Loxl2, Lpin1, Lrat, Lrp2, Lrp3, Lrp5, Lrp6,
Lrrfip1, Lrtm2, Lsm10, Lsm2, Lsm3, Lsm4, Lsm8, Ltbr, Lurap1l, Lynx1, Lyrm2, Lysmd2, Lyst, Mad2l1, Mafb, Magix, Magohb, Map1lc3a, Map3k10, Map7d1, Mapk14, Mapk9, Mapkapk2, Mapkapk3, Mapre1,
Marcks, Marveld1, Masp2, Mbd3l1, Mboat1, MCHM2, Mcm3, Mcm4, Mcm5, Mcm6, Mcm7, Mcm8, Mcrip2, Mdc1, Mdfic, Mdh1, Mdm2, Me3, Med21, Med29, Melk, Mesd, Mettl22, Mettl26, METTL7A1,
Mga, Mgat4b, Mgme1, Mgmt, Mgst3, Mims2, Mindy2, Miox, Mipol1, Mis18a, Mitd1, Mix23, Mki67, Mlec, Mlxipl, Mmd2, Mmp24, Mms22l, Mmut, Mnd1, Mocs2, Morc4, Mpc1, Mphosph6, Mpv17l2,
Mreg, Mro, Mrpl12, Mrpl47, Mrpl49, Mrpl51, Mrpl55, Mrps18b, Msmo1, Mt2, Mterf2, Mtf2, Mtmr12, Mtmr7, Mx2, Mxd3, Myc, Mycbp2, Myd88, Myh11, Dtnb, Myl9, Myo1b, Myo7b, Myorg,
Naa10, Naa40, Nab2, NAIP3, Nampt, Nans, Nap1l1, Nasp, Nbn, Ncaph, Ncaph2, Nceh1, Ndc1, Nde1, Ndufaf4, Nectin2, Negr1, Nek6, Net1, Nfat5, Nhej1, Nhlrc2, Nhsl2, Nid2, Nif3l1,
Ninj2, Nip7, Nmral1, Nmrk1, Nnmt, Noa1, Noc2l, Noct, Nol3, Nop14, Nop16, Nop56, Nop58, Nop9, Nopchap1, Nox4, Slc66a1, Npdc1, Nr1d2, Nrep, Nrg1, Nsd3, Nt5c3b, Nt5e, Ntng1,
Nudcd2, Nudt13, Nudt4, Nudt5, Nuf2, Nup35, Nup85, Nup93, Nupr1, Nusap1, Nvl, Nxt1, Oaf, Oard1, Oasl2, Obp3, Ocel1, Ocln, Odc1, Odf2, Olr59, Orc6, Omd, Oscp1, Osgin1,
Osgin2, Otud6b, Pa2g4, Pabpc1l2a, Pabpn1, Pak1ip1, Palm2akap2, Palmd, Pank2, Papss2, Paqr9, Parp12, Parp16, Pawr, Pbdc1, Pbk, Pcca, Pcdh18, Pcgf5, Pcgf6, Pck2, Pclaf, Pcmtd1, Pcna, Pcnx4,
Pcsk9, Pctp, Pdcd2l, Pdcl3, Pde4b, Pdgfrb, Pdk1, Pdk2, Pdk4, Pelo, Pex11a, Pfdn4, Pfkfb1, Pgam5, Pgap6, Pgcka1, Pgp, Phf5a, Phf6, Phgdh, Phlda2, Phtf2, Pigx, Pik3ap1, Pik3c2g,
Pilra, Pithd1, Pitpnm1, Pkdcc, Pklr, Pkn1, Pla1a, Pla2g12a, Pla2g2a, Plek2, Plekha3, Plekha8, Plk1, Plk4, Plpp2, Plpp3, Plxna2, Pm20d1, Pmepa1, Pmm1, Pmp22, Pnisr, Pnkd, Pnkp, Pno1,
Poc1a, Podxl2, Pola1, Pold2, Pole2, Rpa2, Polr1f, Polr2c, Polr2d, Polr2e, Polr3c, Polr3h, Polr3k, Pom121, Pon3, Pop5, Poteml2, Ppid, Ppif, Ppil1, Ppil3, Ppm1g, Ppp1r2, Ppp1r3b, Ppp1r8,
Ppp2r1b, Ppp2r2d, Ppp2r3a, Pptc7, Prc1, Prcp, Prmt3, Prodh1, Prpf3, Prpf38a, Prps1, Prr5, Prrc2c, Prxl2b, Psat1, Psen1, Psip1, Psma1, Psma2, Psma5, Psmb10, Psmc5, Psmd13, Psmd14, PSME2B,
Psph, Ptgis, Ptprb, Ptprd, Ptprf, Ptprk, Ptprn, Ptrh1, Ptrh2, Pttg1, Pus3, Pvr, Pxdn, Pygl, Pyroxd2, Qpct, Qpctl, Qtrt1, R3hdm2, Rab17, Rab30, Rab34, Racgap1, Rad17, Rad18,
Rad51c, Ranbp17, Rangrf, Rarb, Rassf1, Rb1, Rbbp7, Rbbp8, Rbck1, Rbfa, Rbfox2, Rbl1, Rbm17, Rbm39, Rbm5, Rbp7, Rbx1, Rcc2, Reep4, Reep5, Reep6, Reln, Rfc3, Rfc4, Rfc5,
Rfng, Rfwd3, Rfxap, Rgs16, Rgs3, Rhbdf1, Rhof, Rilpl2, Rin2, Riox1, Ripk2, Ripply1, Rmp24, Rnaseh2c, Rnf113a2, Rnf114, Rnf125, Rnf217, Rpf2, Rpp40, Rras2, Rrm1, Rrp7a, Rrp8, RT1-CE1,
RT1-N3, RT1-T24-4, Rtca, Rtn4rl1, Rtp4, Ruvbl2, Rxylt1, S100a8, S100a9, Sack1d, Samd8, Sapcd2, Sardh, Sars1, Sass6, Sbno2, Scarb2, Scn1b, Sdad1, Sdc1, Sdc4, Sds, Sdsl, Sec16b, Sec22b,
Sec23b, Sectm1b, Selenoh, Selenon, Selenow, Sepsecs, Serf1, Serpina6, Serpina7, Sertad1, Sertad3, Sesn2, Sestd1, Setd4, Sez6, Sf3a1, Sgcb, Sgce, Sgf29, Sgo1, Shcbp1, Siah2, Sik3, Sirt3, Siva1,
Ska1, Ska3, Slbp, Slc10a7, Slc13a4, Slc16a6, Slc17a2, Mtx1, Slc20a2, Slc22a30, Slc22a5, Slc22a8, Slc23a2, Slc25a10, Slc25a13, Slc25a15, Slc25a20, Slc25a23, Slc25a25, Slc25a28, Slc25a32, Slc26a1, Slc28a2, Slc29a1, Slc2a2,
Slc2a5, Slc30a7, Slc35b1, Slc35b4, Slc35c2, Slc35d2, Slc35e3, Slc37a4, Slc3a2, Slc43a1, Slc43a2, Slc44a1, Slc46a1, Slc48a1, Slc4a4, Slc50a1, Slc61a1, Slc66a3, Slc6a6, Slc7a1, Slc7a7, Slco1a4, Slco1a6, Slco1b2, Slco2a1,
Slco2b1, Slfn3, Slx9, Smad5, Smarca2, Smc2, Smc4, Smim11, Smpd3, SMS-PS, Smtnl2, Smyd3, Snapc3, Snapc5, Snrpa, Snrpa1, Snrpf, Snx10, Snx16, Socs3, Son, Sowahb, Sox4, Spag5, Spc25,
Spdl1, Spink1, Spon2, Spryd3, Spsb3, Sptbn2, Sqle, Srd5a1, Srd5a3, Srsf6, Srsf9, Srxn1, St3gal5, ST7-OT3, St7l, St8sia1, St8sia3, Stab1, Stac3, Stard13, Stat3, Steap3, Steep1, Stil, Stimate,
Stip1, Stk24, Stn1, Strbp, Stx12, Sulf2, Sult1c2a, Sult1e1, Sult2a6, Sult2b1, Suox, Sv2b, Svip, Syap1, Syne2, Synm, Tacc3, Taf10, Taf4b, Taf9b, Tafa2, Tagln, Tamm41, Tango2, Tardbp,
Tars3, Tbc1d23, Tbl1xr1, Tcf19, Tcp1, Tfam, Tfpt, Tfrc, Tgm1, Them4, Thnsl2, Thrsp, Thyn1, Timcc, Timm10b, Timm17a, Timm22, Timm8b, Timm9, Tinf2, Tiprl, Tirap, Tk1, Tkfc, Tlcd1,
Tm2d1, Tm7sf3, Tm9sf3, Tma16, Tmbim7, Tmed1, Tmed3, Tmem109, Tmem128, Tmem132a, Tmem141, Tmem147, Tmem14c, Tmem163, TMEM181A, Tmem222, Tmem33, Tmem41a, Tmem50b, Tmem86a, Tmem9b, Tmpo, Tmx1, Tmx4, Tnfaip2,
Tnfrsf12a, Tnfrsf1a, Tnfrsf1b, Tnfrsf9, Tnpo1, Tom1l2, Top2a, Tor3a, Tp53rkb, Tpd52, Tpd52l2, Traip, Trib3, Trim2, Trim24, Trim37, Trim59, Trmt10b, Trnau1ap, Trub1, Tsc22d1, Tsc22d3, Tspan8, Tspo, Tstd1,
Ttc4, Tti2, Ttk, Tuba4a, Tubb4b, Tubb5, Tubb6, Tube1, Tubg1, Tusc3, Txnrd1, Tyms, U2af1l4, Uba5, Ube2b, Ube2c, Ube2f, Ube2g2, Ube2l6, Ube2s, Ube2t, Ube2v2, Ubfd1, Ubl4a, Ubr2,
Ubxn8, Uchl3, Uck1, Ufd1, Ugdh, Ugt2b34l1, Uhrf1, Unc5cl, Uqcc5, Urad, Usp1, Usp14, Usp2, Usp39, Usp9x, Utrn, Uxs1, Vav2, Vcf2, Vegfb, Vezt, Vipr1, Vma22, Vmac, Vnn1,
Vps26b, Vps36, Vps37a, Vrk1, Vti1a, Vwa8, Vxn, Wasf1, Wbp4, Wdr12, Wdr43, Wdr75, Wee1, Whamm, Whr1, Wnt4, Wtap, Wwc3, Wwp2, Xbp1, Xk, Xkr5, Xpnpep2, Xpo1, Xpo4,
Xrcc2, Xrcc4, Xrcc5, Xtbd1, Yaf2, Yars1, Yars2, Yipf2, Ywhah, Zbtb20, Zc3hc1, Zcchc10, Zdhhc2, Zdhhc7, Zfand1, Zfand2a, Zfc3h1, Zfhx4, Zfp207, Zfp275, Zfp292, Zfp367, Zfp414, Zfp444, Zfp467,
Zfp512, Zfp518a, Zfp612, Zfp639, Zfp729, Zfp90, Zkscan1, Zmym3, Znf846, Znhit3, Znrd2, Znrf1, Znrf2, Zpr1, Zwilch, Zwint, Zzz3
